Ofloxacin-30 mg/kg in Water-Rat-Heart-5d
Rattus norvegicus, Enrichr library DrugMatrix

Set type: genes differentially expressed in rat or human cells and tissues after a compound
Resource: https://ntp.niehs.nih.gov/drugmatrix/

Up-regulated or higher (295):
Abcb6, Acaa2, Acadm, Acadvl, Acox1, Actn2, Adam15, Adamts9, Afg3l2, Agl, Agrn, Akr1c14, Alas1, Anxa1, Arhgap21, Arid2, Arl2bp, Arl6ip5, Arrdc2, Atg16l1, Atp1b1, Atp5f1a, Atp5mc1, Atp5mf, Atp5pb,
Atp5po, Atp6v1f, Bag3, Baz1b, Bcas2, Bhlhe41, Bsg, C13h1orf115, Calm2, Capg, Casq2, Cav1, Cavin1, Ccdc141, Ccdc47, Ccng1, Ccnt2, Cd36, Cdk1, Cebpd, Cfl1, Chchd3, Chrac1, Cidea, Ckap5,
Clns1a, Cltc, Cog2, Col4a1, Col6a3, Coq10a, Coq3, Coq7, Coq9, Cox10, Cox7a2l, Cox7b, Cpq, Cpt1a, Csde1, Cse1l, Csrp3, Ctla2a, Ctnnal1, Ctsh, Cycs, Cyp4b1, Cyp51, Dab2ip, Ddi2,
Ddx1, Ddx27, Decr1, Dennd5a, Depp1, Desi2, Dhrs7c, Dsp, Dstn, Dusp11, Ehd1, Ehd2, Eif5, Enc1, Ephx2, Esam, Fabp4, Fam111a, Fam98a, Fbxw5, Fgf9, Fh, Fkbp1a, Flna, Fmc1,
Fth1, Gars1, Gclm, Gdi2, Gfm1, Gnb1, Gng8, Golga7, Gpihbp1, Grpel1, Herpud1, Hipk1, Hnrnpa1, Hnrnpk, Hspa8, Hspe1, Htra3, Idh3g, Ifngr1, Ilk, Ints13, Isca1, Itgb1bp2, Itpa, Ivd,
Ivns1abp, Jup, Kansl2, Kat2b, Kdelr2, Khdc4, Klf9, Kmt5a, Lamtor2, Ldha, Ldhal1, Ldhb, LOC100125365, LOC120101643, LOC685548, LOC690109, Lrpprc, Lrrfip2, Lsm14a, Luc7l2, Map3k12, Marchf6, Mdh2, Mgp, Mims1,
Mlycd, Morc3, Mrpl15, Mrpl16, Mrpl18, Mrps30, Mrps35, Mtarc2, Mtus1, Mxd4, Myh9, Napg, Ndufa10l1, Ndufa5, Ndufb7, Ndufb8, Ndufs2, Ndufv2, Nedd4, Nedd8, Nek7, Nfe2l1, Nfib, Nlgn2, Nme1,
Npm1, Nrbp2, Nrep, Obscn, Oxr1, Park7, Pcolce, Pdk4, Pdlim1, Pecam1, Pecr, Per1, Pitpnb, Pkp2, Plaat3, Plat, Plekha1, Pnpla2, Pnpt1, Pnrc2, Popdc2, Ppp1ca, Ppp1cb, Ppp1cc, Ppp1r3c,
Ppp2ca, Ppp3r1, Prdx1, Prdx2, Prkar1a, Psma1, Psma2, Psma4, Psmb7, Psmc1, Psmd2, Psmd6, Ptgr2, Ptp4a3, Pyroxd2, Rapgef5, Rbm39, Resf1, Retreg1, Retsat, RGD1561181, RGD1563521, Rheb, Rock2, Rpl12,
Rpl32, Rpl6, Rps17, Rps20, Rps3a, Rps6, Rrad, Rraga, Rxrg, Samm50, Scn7a, Scp2, Sik1, Sirt5, Slc16a1, Slc25a20, Slc25a4, Slc35f5, Slc7a6, Snrpel1, Sod1, Spag9, Spink8, Spry1, Sptbn1,
Srgn, Srsf5, Stmn1, Stt3b, Sub1, Suclg1, Dst, Tagln2, Tarbp2, Tcf4, Tfrc, Thada, Timm23, Timp4, Tle5, Tmcc2, Tmed2, Tmed7, Tmed9, Tmem50a, Tmem65, Tns1, Tob2, Tpt1, Trak1,
Trim63, Trim72, Trir, Ttyh3, Tubb5, Txnip, Ube2r2, Uqcc2, Uqcrc2, Uqcrh, Vdac2, Vegfa, Vim, Vps29, Wbp1l, Xpo7, Ybx1, Ybx3, Ywhah, Zfand6

Down-regulated or lower (305):
Lsm5 Clta Ciao2b Tpd52l1 Snrnp27 Phospho1 Pkdcc Nudt3 Mfge8 Gja1 Pgap6 Fos S100a1 Slc12a7 Mrpl4 Mrps7 Ube2f Cs Nptxr Hprt1 Macrod1 Lum C18h18orf32 Tppp3 Lamp1
Pacc1 Actr10 Rbis Ghdc Rai14 Shank3 Rere Micos10 Inhbe Acat1 Atp5mc2 Rpl10 Pcsk7 Klhl41 Plec Wdr83os Cul3 Ibsp Cd74 Ndufb11 Lage3 Gsta2 Hspb8 Ndufb10 Vps51
Tmem126a Kmt2b Kank1 Snx3 Ndufa3 Sf3b2 Fhl2 Bckdk Rps8 Slc48a1 Wsb2 Ankrd46 Rhot1 Mrps24 Rps10 Ltbp4 Hcfc1r1 Xirp1 Cox8b Ddx6 Abtb2 Sypl1 Fahd2a Adora3 Lyz2
Nisch Ckm Wbp2 Tmem14c Bri3 Iqsec2 Chst10 Mrpl53 Adprhl1 Penk Utp3 Mfn2 Mgat3 Hspb6 Acads Zc3h15-ps3 Acta1 Pdk2 Med25 Smad5 Egln1 Rbbp7 Mylk3 Tubb4b Dcxr
Cdk11bl1 Ptpn11 Mpc1 Timm10 Sdhd Adamts1 Igfbp6 Echs1 Lamtor1 C1qc Crat Snw1 Srrm2 Ypel3 Tmem175 Casq1 Dus1l Csrp1 Lrrc4b Etfb Clcn1 Hspb7 Itga7 Ccl2 Ugp2
Ctdsp1 Mlip LOC100910973 Id3 Vps9d1 Vegfb Tprg1l Dcun1d5 Cryab Sert1 Tspan3 Rab6a Cisd1 Tmem50b Churc1 Card19 Trappc2 G0s2 Iars1 Acyp1 Gpx3 Perp Sln Sms Laptm4b
Prph Asic3 Gadd45a Mrps5 Gask1b Ppp2cb Furin Rpl23 Rab11b Mrpl41 Napa Sec31a Mrps23 Tsc22d4 Psenen Dusp2 Mrps12 Pcmtd2 Kcnk3 Atp5f1c Use1 Psme1 Myl3 Lmod2 Clu
Rrp7a Arhgdib Slc25a33 Nop10 Tpm1 Copa Prkag1 Qki Atp6v0b Pgk1 Ppp4r1 Hypk Cxxc5 Gfpt2 Phb2 Pde4dip Araf Pklr Selenow Ndufs6 Setd3 Clpx Ndufb5 Lman1 Babam2
Usp38 Rab3a Dhrs11 Atp5f1d Kcnt1 Entrep1 Mrfap1 Gpc1 Immt Nudt4 Mag Dcn Mbd3 Dnpep Capn15 Rack1 Bag1 Isg20l1 Anp32e Gabarap Guk1 Dusp3 Papss1 Fam89b Esd
Pfdn1 Rps19 Nit2 Rnf7 Cox5a Faap24 Tmem204 Tmod1 Eln Ptpa Rbm8a Bmal1 Mcee Hmga2 Nnt S100a16 Fhl1 Cox6a2 Ucp2 Pabir1 Scn1b Ldb3 Swi5 Chpt1 Hspa4
Ctbp1 Sdcbp Sox18 Irf2bpl Ube2g2 Src Cops9 Sparcl1 Hk1 Tyrobp Hsbp1 Cd1d1 Apoo Ccl6 Lmcd1 Plpbp Sars1 Banf1 Atp5mc3 Ran Ube2b Tpm2 Krcc1 Fam120a Adamtsl4
Mrps16 Pkig Igfbp5 Jagn1 Eef1b2 Rpl10a Rbpms2 Pdia3 Dram2 Mkks Dusp7 Tln1 Klf4 Rps15 Akr1b1 Hopx Pole4 Kiaa1191 Dlat Pmpca Kgd4 Ccnd2 Tmem147 Dhdds Sdhb
Ccn2 Sdf4 Fam53a Slc25a3 Pcca
